Organism: Homo sapiens
Source: Harmonizome dataset Tahoe Therapeutics Tahoe 100M Perturbation Atlas
Set type: drug perturbation
Association: gene-drug perturbation associations by differential expression of gene following drug perturbation
Measurement: gene expression by RNA-seq

Increased expression (100):
AKAP12, ERRFI1, TXNRD1, GRAMD1B, TRIO, HSP90AB1, STC1, SLC2A3, EIF2AK2, ITGB1, ACTR2, STAT3, YBX3, BNIP3L, HERC4, DOCK5, SLC38A2, SEMA3C, PDE4D, MMP12, IGF2BP3, ANO6, STAT1, SAMD4A, SRGAP1,
CDK17, BASP1, IMMP2L, MED13L, PTPN12, PHF20, PGK1, ARHGAP5, NFAT5, ATP11A, RNF145, KTN1, SUPT3H, CCDC91, VCL, SET, EXOC4, EEF1A1, RERE, POTEF, ADAM17, TPM3, CSNK1A1, WSB1, RASAL2,
SLC4A7, KPNA4, DST, RTN4, PDLIM5, SERINC3, CRIM1, MYOF, NFE2L2, PLCB4, GBE1, LRRFIP1, RUSC2, BICD1, MACF1, HNRNPA3, HNRNPK, USP34, ATP2B1, RAB6A, ITSN1, WAC, NRDC, SMAD3, RAB10,
MCL1, GPRC5A, FMNL2, CLTC, BIRC2, TIPARP, ITGA2, AGAP1, MYPN, ZNF638, NBEAL1, TMEM41B, CCNL1, ACTR3, ADAM9, TAS2R14, ELL2, ZBTB20, BBX, AKT3, AP2B1, OSMR, UBA6, BABAM2, SMURF2

Decreased expression (100):
GAPDH, HSPA5, PTMA, TMSB10, HSP90B1, RPL35A, RPS8, RPL12, RPL23, GNAS, RAD51B, RPL37A, NAP1L1, RPS19, RPL17-C18orf32, RPL34, RPLP1, TPT1, RPL37, HSP90AA1, RPS3, YBX1, RPL9, RPL36, RPS10,
RPL26, RPS20, CALM2, PFN1, RPS12, H1-0, ATP5F1E, WNK1, TMEM131, SMC3, NSD2, RPLP0, FTL, RPL5, SMC4, MORF4L2, RPL18, SCFD1, PHIP, RPS4X, RPS27, RPL19, RPS29, ACTG1, HMGB2,
SEPTIN7, RPS21, ATF6, CALM1, CALR, HMGA1, ANXA2, NACA, RPL32, S100A10, RPL11, RPL28, IARS1, KCNQ5, ZFR, RPL30, ARID4B, RAD21, ESF1, GPHN, EIF1, EIF3A, PCBP2, AGO3, IFRD1,
TUBA1B, RBM39, PRRC2B, SCFD2, CTDSPL2, NME2, RPL38, RACK1, KIF4A, CDK12, YWHAB, SF3B2, EEF1G, NCAPG2, PPME1, MTF2, DPM1, SLC39A9, ARFGEF2, ANLN, LDHB, BDP1, TPX2, EIF5B, SLC25A3

Gene set: Valdecoxib_NCI-H23
Valdecoxib perturbation in NCI-H23 cell line (Tahoe Therapeutics)
